PSMG4
Homo sapiens, CM4AI KOLF21J CRISPRi Gene Perturbation Atlas, Harmonizome

Up-regulated genes (487):
CFAP91, NPFFR2, ITPRIPL2, NANOS1, SPNS1, H2BC15, CASKIN1, PABPC4L, SLC52A3, ST8SIA5, CLK3, CATSPERE, SLC25A35, ACOX3, ARL9, GNG2, TRIM17, TBX15, SNTA1, SLC6A17, DRAXIN, CD300LF, PIK3AP1, RPL7L1, MKX,
ALPK1, SCX, TMEM121B, LURAP1, TLCD2, SHLD3, GHRHR, FAM151B, KLF11, PTK6, PTPN11, RNF5, MAS1, SH3GL2, SCO2, EXOC3L4, PEA15, APOM, CAMSAP1, TEX22, PCDHA13, SIX4, CENPVL3, ERMARD, MMP3,
SLC25A14, KDM3A, C1orf53, DSG2, ZNF707, DPF1, HLA-DRB1, SPINK5, C6orf136, CFAP74, PCDH9, FCMR, ZNF701, RTN4, ADRA1A, TAOK2, JCAD, OTOG, WNT9A, UBQLN4, ZNF665, FAM209B, POU3F4, CRAT, ZSWIM3,
PI4K2B, TMEM160, TRAPPC6B, POLR3D, NMRK1, WNK4, HS3ST5, ZHX3, TM6SF1, DNAAF10, DDAH2, COMMD3, OTULINL, ZNF569, RASD1, LZTR1, FGF8, C17orf100, NEMP2, P4HA3, HPCA, MARCHF4, AQP10, RGS14, HES1,
MOB3A, NUTM2E, DDX41, TMEM52, RGPD2, CYYR1, ACTRT3, OPRD1, CYP27C1, KLC2, H4C1, ZNF71, OLFML2B, TAC1, NRXN2, METTL25B, GRIK3, PCDHA12, NFIL3, RDH12, DENND1C, RTEL1, ANKRD10, SLC11A1, FAM186A,
BPNT1, HTR3A, C17orf114, APCDD1L, GPATCH1, FOXO4, EFCAB13, ZBTB32, CUBN, THY1, ABCD1, WDR87, SLC25A28, YOD1, EIF4G1, RNF152, ZSCAN21, TP53I13, CENPT, SLC67A2, PYGM, STARD8, MSS51, SLC19A3, PVR,
GAL3ST3, NKAIN2, P2RY11, JUNB, MINAR1, SYCE1L, TRAPPC2B, PDIA4, PAPPA2, DTYMK, COL4A4, ACVR2A, SMIM18, NBPF14, FUT9, HRK, MSRB1, GEMIN8, ASB14, LPCAT2, GALNS, MCM3, OSER1, AKAP6, GPRASP3,
CLIC3, GSTM4, SMIM29, MYH2, DNAJC9, FBXO11, ARID2, SNAP29, ELOA, PRODH, STK32A, CFAP251, RXRA, ARSK, FAM24B, RAI1, RND1, AMER1, ZNF696, AIFM2, AP3S1, C8orf82, FERRY3, GEMIN7, OCA2,
SMAD7, AHCYL2, PBXIP1, HECTD4, PPM1J, GPX4, SIRT3, STAMBPL1, MAPK8IP1, HAUS3, GUCY1B1, SYT4, DNAH5, CARD10, EBLN2, RIC8A, HLA-DQB1, ASB16, PLLP, ZKSCAN2, CDC25C, METTL4, PIP4P2, FBN2, PAICS,
MTIF2, C16orf95, AP2B1, IMPG2, KCNMA1, HELZ2, TENT4A, PCSK9, KIT, H2BC21, TNK1, ZSWIM1, CLDN15, HTR1D, SPATA6L, VCP, MRGPRF, CHRM2, DUOX1, LAYN, SLC15A2, H4C6, CGN, ATP7B, LGR6,
PRR14, NCAPH2, DACT2, GPAT3, DLGAP5, CYLD, RAD54B, THUMPD3, TMEM120A, ZNF628, HSF5, TMEM221, UPK3B, CAPN10, NPIPB12, DCTN4, PTPN5, SMIM10L2B, TXLNG, MASP2, LRP10, ZC2HC1C, CLOCK, CD53, IRAK2,
NAP1L2, TET2, AGAP5, CCDC74B, SHOX, SLC26A3, NACA, GALNT4, SPOCD1, NRK, SCD, INA, GAMT, CAV2, PLCD1, POU2F3, GUCA1A, MRM1, GGH, ZW10, LMO3, ITIH5, GNB3, HSPB8, ALDH1A3,
P2RX5, FBXO44, POU3F2, FURIN, ECRG4, LLGL1, MAML1, CEP131, CEP290, WHR1, CDS1, ZFP2, SPRED3, MTCL2, PLEKHG2, HAUS7, KLHL27, PLEKHA6, PIGA, SHC3, ITLN2, RASSF7, TEX36, SLC22A31, SLC47A1,
PROCR, LDLRAP1, ZNF211, SLC17A5, KCNJ4, ZNF471, APCDD1, CNR1, SIX5, LMTK1, WLS, RUNX3, EYS, TMOD3, SACK1B, PLAU, ADORA1, ELP1, OGDHL, TMEM234, GPR162, SPIRE2, CFAP300, ICAM1, CCNE2,
NTF4, PTGR3, ARHGAP18, NYAP1, CHRDL1, ZNF225, TERB1, POLR2G, HCK, PDE4C, GABRP, KRT7, FAM50B, BSN, SLC6A20, GPR139, AP4E1, ZNF862, SULT1A1, CHST14, SWSAP1, POC5, GLIPR1L2, SAMD15, ZNF98,
ZNF469, L3HYPDH, HNRNPH1, MMRN2, ZNF697, RSPH14, SERPINB3, PLXNA3, RBM44, GINM1, LPCAT4, NLGN3, SBF1, TBXAS1, CDKL4, EMILIN1, TUBB1, INSYN2A, POMT1, TNFSF13, CLCC1, RCBTB2, HEMK2, CDKN2D, HAPSTR2,
LBHD1, INSL6, MED7, PAOX, BEND6, PTPN3, PCBP4, ATF7, RBM43, RAB4B, DOC2A, MMP2, UBE2D3, PWWP3B, KRTDAP, MRI1, ATOSB, CIMIP5, NPR1, RARB, ENDOD1, MAPK13, ARV1, SYDE1, SLC8A3,
GPRASP1, RAB36, CRB3, SNAI1, RPA4, PPP1R17, RAG1, ZBTB7C, PCGF5, IRF7, ZNF296, RHOT1, ZNF425, NOSTRIN, GBA1, GRM5, ARRDC4, KLK13, HSD17B6, PML, DYNLT2, ZBTB16, TMEM17, ID4, RAD51AP2,
NKX1-2, SPTLC3, SLC25A42, DYNC1LI2, CHTF18, HACD4, LIG4, ATP13A2, KCNMB4, RCN2, BCORL1, SATB2, TSLIG3B, CCDC192, FBXO4, FBRS, THAP7, AQR, CFAP410, FXYD7, SLC6A12, LRRTM2, KDR, DUSP12, GRHL1,
TUBGCP6, CCDC39, ZNF580, ABAT, PROX1, MSH4, SLC25A20, PLEKHB1, CC2D2B, DTWD2, SERAC1, WSCD1
